# CRCGN015_HEPG2_48H:M24

Organism: Homo sapiens
Source: Harmonizome dataset Carcinogenome Chemical Perturbation Carcinogenicity Signatures
Set type: small molecule perturbation
Association: gene-small molecule perturbation associations by differential expression of gene following small molecule perturbation
Measurement: gene expression by L1000 assay

4-nitropyrene 11.33 um perturbation at 48 h in HEPG2 (Carcinogenome)

Increased expression (180):
CDPF1, ABHD4, P4HA2, INPP1, MICALL1, LRP10, RALGDS, BLCAP, DNAJB2, DDB2, PHLDA3, ABCB6, CPSF4, FRS2, TUBB6, TIGAR, FDXR, SESN1, ZMAT3, CDIP1, MDM2, HEBP1, GPC1, EPS8L2, EPHA2,
FOSL1, BDH1, THSD1, NSUN3, SERPINE1, ZNF79, ADGRG1, IER3, FASN, STOM, CCDC90B, CCDC86, BTG2, COL17A1, RPS6KA1, EDN2, UFM1, SQSTM1, XPC, MKNK2, TESK1, PTGES, IL4R, GALNS, DUSP14,
MAN1B1, ALDH3A1, SCRIB, RABGGTA, SIRT7, SURF2, CHIC2, STEAP3, INPP5D, TBK1, CXCL13, TBC1D2, SPATA20, TNFRSF10B, TP53I3, SLC25A22, AMZ2, GPR87, PMAIP1, ARPC1B, TRIB1, DYRK3, TERF2IP, SCPEP1, TKTL1,
TXLNA, PPP1R13L, PITPNM1, ADAT1, PSMC5, PRKCD, HSPB1, TAX1BP3, RRAGC, TOR4A, GADD45A, CD8A, SPSB1, DRAM1, ANXA8L1, SKIC2, STAT1, RIOK3, REXO2, ALDH7A1, CEL, RFNG, UBE2Q1, SDC4, TOB1,
CXCL9, TRIAP1, STARD5, COL4A5, MICAL1, ITPKC, NAB2, ZNF211, BAX, TRIM22, MAGEA11, NADSYN1, SLC75A1, TDP2, CD247, DGKA, HSPA4L, GRN, RIPK1, DHRS7, SLC2A1, MDFI, IL18, DUOX2, DOK7,
SOWAHC, PLEKHM2, CES2, IFNG, CLCA2, RNPEP, EGR1, XYLT2, CSRNP2, IGF2R, CYP4F11, POLR2H, PERP, RIC8A, APOBEC3C, ELL2, SFTPA2, RAB38, ZBTB17, KRI1, POMP, LAP3, MAP1LC3B, GSDME, RNF44,
PLCH2, MICALL2, MBD1, GABARAPL1, COL7A1, PFN2, POLG2, GLRX2, ANKRA2, ITGAV, IPO13, KREMEN2, MEGF6, AVPI1, IL17RA, FAM131A, CHD8, MAP7D1, PLEC, SEC14L2, LAMB3, KEAP1, SNAI2, THUMPD2, AEN,
KRT32, PHF1, GJB5, TNKS2, TUBG2

Decreased expression (209):
PECR, MCM3, PROM1, APOH, APOA2, NFIL3, TARBP1, HADH, HMGCS1, THAP11, IARS2, EHHADH, PYCR1, RPS4Y1, HMGCR, MCM6, CZIB, NUP93, CCNA2, CADPS2, RNASE4, TASP1, MCM5, ALDH1A1, PPIH,
HEATR1, CDH11, NUCB2, FIRRM, XYLT1, SLCO4C1, CHL1, RGS7, HERPUD1, ACSM3, HSD17B11, MAOB, GINS2, FDFT1, USP1, LBR, ATF6, LSM6, MNAT1, PCOLCE2, HOOK1, DCAF6, RHOBTB1, KIF4A, SIPA1L1,
GINS1, PCBD1, FBXO5, LEPROTL1, RNF103-CHMP3, IFNAR2, RSU1, PEX11A, ELOVL6, MPC2, MCM10, STIL, ALDOC, KIF15, NCK2, NME4, TLR5, PHOSPHO2-KLHL23, CREB3L2, C2CD5, LRRC17, PSRC1, FBL, SPC25, ELP4,
NUP133, MYBL2, NCOA3, PLK1, DHX35, CDT1, PRR5L, MYLK, DHFR, GJB1, BSPRY, NSMCE4A, NFKB1, TBP, DNAJC15, RNF144A, PGM3, TSPAN7, PGM1, IDI1, CASP8AP2, TTK, FAM171A1, EXTL2, DET1,
VRK1, TRIM6-TRIM34, RBP1, PPARG, RBM3, IFT52, SNRPB, STMN1, OBI1, GYPC, EDAR, KDELR2, ALDH8A1, CYB5A, MIS18A, GIPC2, ITSN1, GPHN, CDC6, NUP205, MTREX, PDSS2, SLC16A10, CENPE, MBD5,
LTBP1, PFAS, CDC45, CENPB, MAD2L1, GATM, PRC1, SORL1, IPCEF1, CDC20, OIP5, SYT2, SOAT2, NHLRC2, NEIL3, AHSG, ARHGEF10L, EIF2B3, NR2F2, KAT8, FABP7, CYB5B, CCDC170, TRDMT1, CLOCK,
PHYH, SAE1, EZH2, AVEN, HSD3B1, CETN3, RABL3, LY86, ZNF587B, LZTS3, UBA2, RTN3, METTL9, NASP, MPV17L-BMERB1, SNX5, MAP3K4, PLK4, NPTX1, FEN1, HSDL2, CXCL6, LAMP5, RRP15, DENND5A,
DMAC2L, BCKDHB, MATCAP2, NANOG, ANXA6, UGT2B28, ADGRE3, SEPHS1, SLCO5A1, PKIG, BRCA1, AKR1D1, OSGIN2, SYNE2, RNF130, DPYSL2, SIAH1, MCMBP, NLRP4, S100A1, RFC2, PAPSS2, MTHFD1, SSR3, ASRGL1,
PPA2, GAS2, HERC1, RBMX, COX6B1, C1QTNF3, DCK, TRMT61B, POLK
